Organism: Mus musculus
Source: Enrichr library RNAseq Automatic GEO Signatures Mouse
Set type: genes differentially expressed between conditions of a GEO RNA-seq study

Up-regulated or higher (250):
1700001J11Rik, 1700034J05Rik, 6430550D23Rik, A530064D06RIK, Abca5, Acadl, Acsl6, Acvrl1, Adam21, Adar, Afap1, Aire, Ak4, Akap12, Alas2, Alkbh5, Ankmy1, Aox1, Ap3d1, Apol7e, Arhgap19, Art3, Atp1b1, Atp7b, Awat2,
B3galt5, Bend6, Bnc2, Btn2a2, C1qtnf1, Calhm6, Camp, Card11, Ccdc93, Cdh5, Cdkl4, Cep120, Cfap97d2, Chpf, Clic5, Cma1, Cnr1, Cntd1, Cog3, Csprs, Cxcl9, Cxcr4, Dennd4b, Depp1, Dgkd,
Dhx58, Dlg2, Dtx3l, Eid2b, Epb41l2, Ephx1, Ero1a, Errfi1, Exoc3l4, Fbln1, Fbxl15, Fhl3, Flvcr2, Fndc10, Fnip2, Fut1, G2e3, Gbp10, Gbp8, Gbp9, Gdf15, Gja8, Gm10359, Gm10644, Gm11847,
Gm12070, Gm12250, Gm12350, Gm12366, Gm12671, Gm12917, Gm13285, Gm13608, Gm15470, Gm15789, Gm16042, Gm16531, Gm17022, Gm17815, Gm19345, Gm20482, Gm2223, Gm2316, Gm28635, Gm37348, Gm3739, GM42742, Gm4459, Gm7336, Gm9299,
Gm9762, Gm9845, Gng3, Gpr157, H2ac11, H2bc24, Hba-a2, Heatr5b, Hmgcs1, Hpse, Hsd11b2, Hsd17b7, Hsh2d, Ifi204, Ifi27l2a, Ifit1, Ifit3, Igf2r, Ighg1, Ighg2c, Igkc, Igkv19-93, Iglc1, Iglv1, Iglv3,
Il9r, Insig1, Jchain, Kctd17, Kdelr3, Kif1a, Kif21b, Klrg1, Lamb1, Large1, Lipa, Llgl2, Lmbrd2, Lrrc71, Ly9, Marcksl1, Mest, Mmp24, Mpdz, Mpp2, Ms4a4d, Mx1, Mx2, Myo15a, Nampt,
Ncoa4-ps, Nnat, Nr1h3, Nrip3, Nub1, Oas2, Oas3, Oasl2, Optc, P3h3, P4ha2, Pacsin1, Parp11, Pax5, Pcdhb5, Pcdhga7, Pcdhgb6, Pdgfb, Penk, Pfkfb3, Piwil2, Plb1, Plch1, Plekhg2, Pnoc,
Ppm1l, Ppp1r14a, Ppp6r1, Prag1, Prr15, Prr22, Ptchd1, Rab30, Rab39a, Raet1e, Raver2, Rflnb, Rgs11, Rhobtb1, Rhox4b, Rassf4, Rnf128, Rnf19a, Robo1, Rpl17-ps10, Rrad, Rxfp1, S100a3, Sbsn, Serpina3b,
Shh, Slc10a1, Slc31a1, Slc36a4, Slc39a1, Slc40a1, Smco1, Snai2, Soat1, Spats2, Spef1l, Spryd7, Spty2d1, Srd5a3, Srgap3, Ss18l1, St6gal1, Stat2, Stc2, Stx2, Styxl1, Synpo2, Sytl2, Tamalin, Tanc2,
Tbl2, Tcstv1b, Tlcd3a, Tlr7, Tmem140, Tom1, Tpsab1, Tpsb2, Trim63, Trp53i11, Tspan9, Tstd1, Tubb2b, Ugt1a6b, Usp18, Vmn1r-ps145, Vmn2r90, Vwa5a, Xcr1, Zc3h12c, Zcchc24, Zfp280b, Zfp334, Zfp619, Zfp974

Down-regulated or lower (250):
3830403N18Rik, Abi3, AC182748.3, Acp4, Adamts6, Adcy9, Adora3, AI837181, AI987944, Akap7, Akr1c12, Akr1c13, Aldh3a1, Ang, Angpt1, Ankrd13d, Ankrd26, Ano7, Arid4b, Arpp21, Art4, Atp4a, Atp6-ps, B230307C23Rik, Bnip3l-ps,
Camkk2, Capn12, Casp12, Cby1, Ccdc171, Cd200r1, Cd244a, Cd59a, Cdc14a, Cenpb, Cep70, Cerkl, Cimap1b, Clec1a, Clec4a2, Clec5a, Clnk, Clstn1, Cmklr1, Col28a1, Cpxm1, Crispld1, Ctla2b, Ctrl, Ctxn1,
Ctxnd1, Cyp2d22, Cyp2j9, Cyren, Dach1, Dio2, Dlg3, Dnah12, Dock3, Dok3, Dusp6, Efcab9, Elovl6, Emid1, Enah, Eola1, Hlf, Erg, Esco2, Fam133b, Fbxw10, Fbxw19, Ffar2, Fjx1, Fut7,
Gal3st2b, Gcc2, Gchfr, Gdf3, Gemin4, Gfi1b, Ggnbp1, Gm11991, Gm12987, Gm13230, Gm13597, Gm15446, Gm1818, Gm20696, Gm20775, Gm2531, Gm26712, Gm26931, Gm3604, Gm4204, Gm614, Gm6158, Gm6311, Gm6501, Gm6871,
Gm7353, Gm7972, Gm8539, Gm8741, Gpr15, Gspt2, Guca1b, Gulp1, H1f5, Hbegf, Hgfac, Hsd11b1, Hsd17b8, Id1, Ifitm1, Ift27, Il4, Itgb5, Itm2a, Jaml, Kbtbd3, Kif18a, Kif21a, Ldlrad4, Lrrn3,
Map3k10, Map7, Mapk14, Matn3, Mc5r, Mcf2, Mis18bp1, Mogat2, Msi2, mt-Atp6, mt-Cytb, mt-Nd1, mt-Nd2, mt-Nd4, mt-Nd4l, mt-Nd5, Mxd3, Myb, Myh11, Mylk4, Nebl, Neurl4, Nfe2, Nfia, Nfix,
Nipbl, Nr0b2, Nrarp, Nudt7, Omd, Oosp1, Otos, P2ry14, Pagr1a, Pbx3, Pcbd1, Pcdh7, Pdgfd, Pdzd8, Plet1, Plscr4, Polr2l, Pou2f2, Ppil4, Ppm1e, Prkch, Psma8, Rab38, Rai1, Rbp1,
Reep2, Retreg2, Rexo5, Rgs18, Rhobtb2, Rnase4, Rnf8, Robo3, RP23-354L15.1, RP23-457I3.2, RP24-364D22.5, Rph3al, Rpl21-ps12, Rpl27a-ps4, Rpl31-ps11, Rpl9-ps4, Rprm, Rps15a-ps7, Rtl8b, S100a4, Sapcd1, Selenop, Sgsh, Shank3, Six5,
Sla2, Slc13a2, Smc3, Snx31, Sox12, Srsf3-ps, Stox1, Styx, Syngap1, Tacstd2, Taf9, Tal1, Teddm2, Tex9, Timp2, Tlr8, Tmem106c, Tmem254, Tmem53, Tmod4, Tmt1a, Tnfsfm13, Tprg1l, Trbv12-2, Trgc1,
Trim58, Tshb, Tuba8, Tubb4b-ps1, Usp17lc, Vamp5, Vmn2r84, Wdr5b, Zc2hc1c, Zfp1002, Zfp1003, Zfp1007, Zfp1008, Zfp316, Zfp608, Zfp787, Zfp820, Zfp85, Zfp932, Zfp951, Zfp975, Zfp976, Zfp979, Zfp984, Zfp994

Set: Post-Transduction Mir-99 Lentiviral Vectors GSE101902 1
Study: GSE101902
